Organism: Homo sapiens
Source: CM4AI KOLF21J CRISPRi Gene Perturbation Atlas, Harmonizome

Up-regulated genes (293):
ABHD1, ITK, IDH3A, LACTB, HLX, ADGRG3, KRTAP5-11, KHDRBS1, HLA-DMB, NXPH3, NKPD1, CTSF, NFIX, ADAP2, MYL7, NLRP1, UNC45B, TTC36, LAMP3, PCDH20, TRPV3, H3-7, VMO1, SPRN, DBF4,
SAT2, ADGRA2, SH3BGRL3, DAOA, RBM12, RHOXF2B, ZNF213, OOSP3, NLRC3, FAM133B, KMT2A, FCGR2A, ASAH2, TMEM151A, CACNG4, SLA, GPR179, TFPI, ZNF471, ICAM4, YRDC, SUN2, VSTM5, OXT, HOMER1,
CD34, UNC119, MAP6, WNT8B, ADRA1D, C1orf202, ZCCHC2, ZNF133, B3GNT4, DBH, HORMAD2, ACTN2, GDF6, FBXO39, COL11A2, FHOD1, DHRS1, RNASET2, CPLX1, MANSC1, GLCCI1, PRPH2, KIF14, C14orf39, CFAP97D2,
IL18R1, XPO6, MAP3K7CL, SYDE1, GDNF, CFAP61, MAMLD1, CAGE1, ZNF396, OAS3, AHCY, TPT1, TMIGD3, SLC38A1, GBP6, PATE4, MTAP, PRG2, TSKS, MYH2, MAT2A, MYOM3, BRINP2, SLC32A1, ACTA1,
LRRC38, PPEF1, PLA2G10, GJD2, FNBP1, TUBB1, FIBIN, TELO2, FOXL2, TMEM238L, PTGER2, CYP21A2, KIF20A, TMPPE, OTOP2, RUNDC3A, KLHDC8A, CIBAR2, IL17B, HIGD1B, AVPI1, VWA7, HMGN3, CAPS, TXNRD2,
SPATS1, CARD6, OSBPL2, ELAVL4, WDR64, OXCT2, ARR3, ALAS2, SLC18A3, SOWAHB, DMRT1, ZNF843, IDE, DEFB108B, KIF20B, GABRR3, DDT, ZNF850, TOMM20, TMEM158, SLC13A5, OR2B6, CDC73, MCUR1, IL32,
PSMD5, JAG2, SLC2A7, GPR18, C12orf71, HACL2, VIPAS39, OSBPL7, SLC71A1, ERICH6B, VSTM2L, BRD8, CNIH4, AXDND1, PLAAT2, ZNF678, RASL11A, RSPH10B2, ZNF629, KCNA3, OTOF, DCTN5, PVRIG, ACTG1, FABP3,
LGR6, MEIS2, ADGRL4, OVCH1, IQGAP1, ITGAL, RBM24, FNDC5, FAM178B, PTGDR2, PTPN7, FLRT3, RTP3, DNASE2B, PTPN1, VCX, ASCL2, CFAP276, GBA1, P2RY2, AHSG, SOX6, ETV3L, PRSS58, GYS2,
ZMYM4, LAPTM4A, SDR42E2, DUSP13B, LIPH, C1orf105, ACMSD, BMP8B, NDUFS2, RAG1, ARHGEF25, TSPAN15, NBDY, C8orf48, CLCNKA, DAW1, ARHGAP15, MRPS30, SGCG, SLC26A4, THTPA, OAS1, DHH, RTN4RL1, LSM8,
PPP2R1B, ZNF772, SPTSSA, PRMT1, PLET1, ASTL, GDPD3, C1orf146, RASD1, RPS4X, OSGIN1, PDCL3, PADI4, CNGB3, PSMD7, C6orf118, YY2, TOMM40L, LILRB3, LCT, P2RX1, CRHR2, SLC8A3, OLFM4, GNG5B,
SLC22A25, POU6F1, SIGLEC15, ACER3, TPBGL, PRR4, SLC30A7, NMUR1, CCDC60, TMEM235, OR4D1, CCDC121, SLC39A12, CD248, BHMT2, CES5A, MSANTD5, SMIM17, PIK3R6, NOXO1, FCRLB, PDE1B, NTNG2, ALDH8A1, TNNI3K,
DGCR6, HSD11B2, TBC1D28, MUC1, SLC25A41, MAMDC4, FTL, ARL11, ADAM33, FAM161B, PAG1, FGF19, SIGLEC1, SLC16A11, TYR, HRK, GNA15, NANOS3

Silenced gene: ANKEF1
